DES_KO_GDS4804_171_mouse_young skeletal muscles
Mus musculus (genes given as human orthologs), Harmonizome dataset GEO Signatures of Differentially Expressed Genes for Gene Perturbations

Study: GDS4804
Link: http://www.ncbi.nlm.nih.gov/geo/query/acc.cgi?acc=GDS4804
Set type: gene perturbation
Association: gene-gene associations by differential expression of gene A following perturbation of gene B
Measurement: gene expression by microarray

Increased expression (239):
ABO ACBD6 ACER1 ACOD1 ACTR2 ACVR1C ADRM1 AMPD2 ANXA13 AP1M2 APOBEC2 ARMCX1 ARPP21 ARRDC4 ARVCF ASIP ASXL1 ATG2B ATOH1 ATP1B4 ATP6V1C2 ATXN7L3B AVPR2 AZIN1 B9D1
BATF2 CACNB4 CADM3 CADPS2 CAPS2 CARD14 CBLN3 CCDC159 CCDC92 CCL13 CCL2 CCN4 CD14 CDCP1 CDYL CELSR1 CELSR3 CEP295NL CHCHD5 CHTF8 CLASP1 CLEC4D CLEC4E CLEC6A COL1A1
CPNE2 CPXM1 CSF3 CSGALNACT2 CXCL2 CXCL6 CYP4F2 DBNDD1 DCUN1D5 DDX56 DMKN DMP1 DNAJB6 DNAJC8 DNTTIP2 DTL DUSP19 E2F8 EFNA1 ERAS FBXL15 FETUB FEZ1 FOXM1 GALNTL5
GBX2 GDF15 GFI1B GK GPNMB GPSM2 GRHL1 GSDME GTF2E2 GUCA2A HDC HOGA1 HTATIP2 HTR1F ICMT IFT122 IGSF6 IL13RA1 IL1R1 IL1RAPL2 IL36B IL6 IMPA2 INCA1 ING2
INTS4 JUN KCNH7 KCNMB2 KCNN3 KCTD5 KIF11 KLF7 KRT16 KRT80 KRTAP1-3 KYAT3 LAIR1 LHX2 LHX4 LRRC2 LY86 MARCHF5 MCM6 MCOLN2 MDH1 MED29 MIA2 MMP3 MORC1
MRPL11 MRPS18C MTARC2 MTMR14 MUC15 MYBPH MYMK NAGK NCALD NFE2 NNMT NRCAM NRG4 NUCB1 NUCKS1 NUMBL OGFRL1 OPN3 PAIP2 PARP3 PDK3 PGLS PHF1 PHF5A PIK3AP1
PIPOX PLAC8 PLEKHG5 PLEKHO1 PNCK POLR3E PRC1 PRKCA PSCA PSTPIP1 PTPN20 PWP1 RAB13 RAB40B RABEP2 RBM15 RBM7 RCBTB1 RHO RNF8 RPL26 RPL38 RPP21 RPS10 RPS6KA3
RRAD RSPRY1 S100A13 S100A3 S100A4 SCARA5 SEPTIN2 SERF2 SERPINB1 SERPINB2 SERPINB6 SERPINB7 SERPINB8 SH3GL3 SLC17A1 SLC22A24 SLC23A3 SLC2A2 SLC2A9 SLC39A8 SLC41A2 SNX30 SOCS3 SPAG5 SPRYD4
SPSB2 SSTR2 STAM2 STAT4 SUPT16H SURF2 SYNPR TAC1 TCF23 TCP1 TIAM2 TIMP1 TM2D3 TMEM179B TMEM242 TMEM47 TNFRSF13B TNNT1 TPBG TRPC6 TRPC7 TSPO U2SURP UBA1 UBXN10
UCP1 UFD1 USP9X UTP3 UXT VAV1 VCP VGLL1 WEE1 ZBTB37 ZBTB7C ZC3H12C ZNF398 ZNF593

Decreased expression (230):
MBTPS1, CTNNBIP1, LARS1, ILDR1, YBX2, MGARP, SLC5A7, PAPOLG, IL20, SLC27A4, KCNB1, NANOS1, MLPH, CRACR2B, RPLP2, DLX2, DVL1, RECQL4, BLOC1S5, CHL1, AQP4, NSA2, HOXB6, TXK, CHAC1,
TEX15, SP1, HEY2, PSMA8, CHFR, AQP2, KRT84, LMOD1, SHCBP1, RNF181, TMEM184B, PPP1R1A, MRPS17, FASLG, CA1, RGN, TIAL1, SFT2D2, FAP, MTFR1L, PBLD, NFKB1, SLC12A2, ATP5MF-PTCD1, ARHGAP10,
OR5P3, FNTA, MAPK10, VARS1, GDF3, CNTN1, CTNNA2, CRISP2, NXPH3, RASL10A, SULT4A1, SNRNP70, HSPA8, ADAMTS8, CLYBL, IFI44, PRCC, HOXB9, TAF12, INSL5, KIAA2013, UBE2A, TULP1, NFS1, PI4KA,
RNF167, GSG1, DAB2IP, CCDC47, BTN1A1, CCDC82, FANCM, MIA, TLCD4, PRPS1, INTS7, ARR3, TFAP2B, IER5L, GABRA1, GJA5, PA2G4, MPZ, RORB, ZFP57, RPL5, AMACR, KEL, HOXD11, ZWINT,
BUB3, DES, UBE2V1, CD2BP2, STAC, AOX1, CA2, EFNA5, BRWD3, ZNF385A, MRGPRX3, TSPAN12, FOXN2, PADI3, MST1R, MYBL1, KCTD20, MBD3, AQP7, FGD3, IRAG1, GGT1, REXO1, CSF2, FBRS,
ARL8B, INTS9, STK26, CYP27A1, PAFAH2, ZNF764, ST8SIA3, CACNG2, GCK, FRAT1, PNO1, MRPL40, H1-2, SUGT1, HEBP1, GLRB, TSSK3, TESC, AMPH, KCTD4, ETV4, RBM19, GCC2, MAK, ADCY3,
TMEM100, PAM16, CNOT2, LOXL2, SUB1, NAA30, GZMH, AADAT, CBY2, SMIM8, DKK3, UNC13A, CES1, PDGFD, TMED2, ASB8, NR0B1, RANBP17, EQTN, ANGPTL1, THAP11, ENTPD4, KRIT1, SLC15A4, RFX1,
PIGQ, KIF2C, CENPH, CAMK2A, DPYSL5, SERPINB9, KBTBD2, SLC6A4, LFNG, ILKAP, SUSD4, MFHAS1, EIF4G2, RHBG, DNAJB7, NECAB3, LRRIQ4, APOE, ARMC12, TXNDC17, CABP4, FGF13, SRC, DDX60, SHROOM3,
NRL, CDK18, FZR1, SFPQ, GNMT, PCDHB12, APOA4, BORCS5, BNC1, PCDHB14, PEPD, TRUB2, GHRH, CCDC86, WDR55, TRAF2, COL4A3, SLC22A3, AADAC, ESS2, TIMM8A, FAM131B, IRF6, LRRC4, HDGFL2,
APCS, USP13, INSM1, LSM14A, MRPL39
